S1pr3 KO mouse GSE7191 sample 2526
Mus musculus, Enrichr library Gene Perturbations from GEO

Study: GSE7191
Set type: genes differentially expressed after knockdown, knockout, mutation or overexpression of the named gene
Resource: http://www.ncbi.nlm.nih.gov/geo/

Up-regulated or higher (325):
Mapk8ip1, Prkce, Clptm1, Selenot, Mapk6, Septin11, Tuba3b, Guk1, Plppr2, Leng8, Elovl5, Atp6v1b2, Psap, Gm10845, Ak1, Ap2a2, Dnaja1, Sptbn2, Vsnl1, Srrt, Ndrg1, Ddx5, 9530068E07Rik, Dlg1, Hnrnph1,
Htra2, Cd99, Ptp4a3, Rnf208, Syn2, Zmynd11, Gpc1, Ldhb, Macf1, Csnk1g2, Stx1a, Ncor2, Arf5, Cplx1, Snx3, Sod1, Spock2, Fkbp5, Nsg2, Uchl1, Tmed9, Pdap1, Itm2b, Abr, Npy,
Cx3cl1, Akt2, Git1, Rhob, Rpl37a, Fto, Uba2, Nptx2, Sncb, Gnb1, Ankrd13c, Tmem250, Sar1a, Mt1, Immt, Actg1, Efna3, Ube2m, Stx7, Mt3, Hsp90aa1, Rrp1, Fth1, Ckb, Cck,
Cpe, Gnl1, Ptprn, Rab11b, Adgrb1, Mrfap1, Rxrb, Ogdh, Adgrg1, Fmnl1, Dynll2, Tmem259, Scd2, Chpf, Srp68, Arpc2, Atp6v0d1, Hspd1, Fkbp8, Dnajc7, Rap1gds1, Lrp1, Vapa, Dnm1, Tuba1c,
Tubb4a, Aco2, Inpp4a, Nrgn, Ptov1, Arl2bp, Ubtf, Septin9, Igsf8, Olfm1, Ptk2b, Pcsk1n, Txnl4a, Rere, Hspa8, Eno2, Manf, Nucleolin, Ppp2r1a, Epn1, Dctn1, Hdgf, Ncdn, Lamp1, Pcbp1,
Hbb-b1, Ly6h, Mat2a, Hsp90b1, Ywhaz, Mir686, Tpgs2, Gabarapl1, Atp6v0b, Ly6a, Cfl1, Itpk1, Rps24, Map1lc3a, Grb2, Gabrg2, Vamp2, Nfe2l1, Pfkl, Tspan7, Snap47, Cct7, Ptms, Ly6c1, Sdc4,
Zfp385a, Thy1, Nav2, Ica1, Ptma, Arglu1, Smarca2, Prkaca, Pacsin1, Rab5c, Tle5, Psd, Kif3c, Irf2bp1, Gpr162, Atp2b2, Pisd, Rack1, Fshr, BC094435, Cdk16, Pfkm, F3, Abhd16a, Azin1,
Agap1, Csnk1a1, Samd4b, Lmo4, Senp3, Ywhag, Ap2a1, Wdr83os, Mypop, Atp13a2, Kcnk1, Nell2, Gad1, 2900097C17RIK, H1f0, Gabarap, Pip5k1c, Cacnb3, Ubr4, Ctnnd2, Palm, Spock1, Bbln, Lrrc58, Ski,
Atp6v0a1, Klf13, Klc2, Dpp8, Slc22a17, Ilrun, Reep5, Fkbp1a, Anxa11, Dlg4, Adrm1, Atp6v1h, Aatk, Calm3, Klf9, Usp22, Dmpk, Fbxw7, Calm1, Tuba4a, Ypel3, Rtn1, Copa, Atp5mk, Atp6v1c1,
Sec16a, Snhg11, Cacna1a, Matr3, Rraga, Eid1, Pdxk, Jtb, Wsb2, Rnf10, Sez6l, Gabbr1, Hgs, Tuba1b, Drap1, Capns1, Bsg, Scn1b, Cdk5r1, Thra, Pnpla2, Prkcg, Akt1, Slc7a5, Aldoa,
Prnp, Laptm4a, Pdgfa, Sdhc, Nnat, Arl6ip5, Nefm, Gpr37l1, Rnasek, Pafah1b1, Myadm, Syngr1, Tubb3, Ptprs, Mogs, Tsc22d4, Ctsd, Ndufb8, Mrpl4, Atg2a, Stxbp1, Mapre3, Nptx1, Sult4a1, Hspa5,
Extl3, Polr2a, Pfn2, Ttc7b, Cstb, Tomm34, Ndufs5, Coro2b, Cnih2, Hsph1, Arf3, Pcbp2, Eef2, Adgrl1, Dip2b, Grk2, Rps6, Fscn1, Cic, Rps19, Arhgdia, Tpt1, Pnkd, Mt2, Erdr1x,
Hnrnpd, Ina, Grin1, Septin5, Eef1a2, Psme3, Ndufa7, Slc35h1, Dio2, Arpc3, Arpc4, Sgta, Ndufs2, Retreg2, Dctn3, Grina, Kcnq2, Jph3, Wbp2, Mmp17, Tmem9b, Ahcyl1, Cox6c, Dmtn, Mlf2

Down-regulated or lower (275):
Rps16-ps2, Sppl3, Rpl13, Aldoc, Fyn, Psat1, Cntn1, Chd4, Ccn3, Snrp1c-ps2, Rpl18, Pdha1, Eif3g, Nsf, Bhlhe40, Eif1b, Nr4a1, Hmgcs1, Npm1, Cox7c, Fos, Pabpc1, Atg12, Nrsn1, Rbm3,
Timm13, Arf1, Clu, Dusp1, Stmn2, Prkacb, Trappc2l, Prkcb, Rps27rt, Rpl36, Mef2c, Mast2, Rsrp1, Plxnd1, Psmd4, Rps18-ps6, Rac1, Gabrb1, Dnajc8, Hspa9, Ndrg4, Nkiras1, Ndufv1, Sgpp1, Brk1,
Rasl11b, Chchd10, Snap25, Foxo3, Glrb, Atp6v0c, Tmsb10, Idi1, Ngef, Rpl10a, Napa, Atp5mj, Egr2, Rnf14, Uqcrb, Ly6e, Acyp1, Cpne6, Ubl3, Gng5, Tnrc6a, Polr2g, Vmp1, Slc4a3, Rps3a1,
Gstm5, Klf10, Itm2c, Gpi1, App, Btg2, Ubb, Oaz1-ps, Septin7, Rplp0, Gps1, Psmb3, Hp1bp3, U2af2, Hsbp1, Cyc1, Egr1, Mrps17, Ldha, Dennd5a, Uqcr10, Gdi1, Ndufs6, Rpl10, Clk1,
Ybx1, Gm6570, Snx10, Apoe, Gorasp2, Marchf6, Tsc22d1, Rps5, Rps23, Atp5f1c, Prdx1, Ndufs3, Pkm, Hif1a, Rpl28, Anapc5, Atp2a2, Arl6ip1, Snx4, Pptc7, Rpl41, Eif1, Sparcl1, Mdh2, Ndufb3,
Sdhd, Camk2b, Tmem119, Gpd2, Acot13, Rpl27a-ps4, Ftl1-ps2, Rps6ka4, Cdc123, R3hdm1, Dnajb1, Eif4a3, Hk1, Rps11, Snrpb, Rpl7a, Pgk1, BC004004, Hmgn1, Twf2, Atp1b3, Rpl21, Akr1a1, Serpini1, Mprip,
Tbr1, Kcnma1, Ca2, Midn, Rab6a, Prkar1b, Nrep, Cst3, Arxes2, Dync1h1, Clip1, Llgl1, Nop10, Ociad1, Hsp90ab1, Rps26, Mast3, Rpl6, Rabac1, Dvl1, Rps2, Basp1, Rps15a, Smdt1, Cox5b,
Nudt3, Syt11, Astn1, Slc25a4, Psma3, Mgst3, Uqcr11, Bud31, Eef1a1, Cox6a1, Kalrn, Dynlt1a, Tmod3, Plp1, Rpl3, Slc32a1, Saraf, Ctbp1, Grcc10, Sqle, H2-T18, Cog6, Higd2a, H2ac6, Lancl1,
Cox7a2, Ppia, Rps28, Ube2b, Rnf141, Epn2, Rpl8, Coa3, Cisd1, Ccl27b, Rps7, Ndufa9, Cxxc1, Maf1, Slmap, Nckap1, Ran, Dynll1, Gnb2, Rab5a, Morf4l2, Ubl5, Meg3, Atp5po, Rpl34,
Jund, Ptpn1, Junb, Ndufb5, Rpl27a, Ptgds, Cnbp, Plat, Eno1b, Tuba1a, Arln, Stmn1, Ubp1, Psmb1, Rtn3, Chgb, Ubc, Atp6v0e2, Cul1, Cbx4, Myl12b, Mapt, Usp2, Ice1, Maged1,
Ranbp1, Gap43, Rufy3, Uqcrh, Matk, Nab2, Ndufa2, Gm10221, Gnas, Rpl23a, Mxd4, Pla2g12a, Gng3, Psma6, Fdft1, Gabra1, Stmn4, Rps3, Ank, Rab7, Snrpd2, Zwint, Ndufa8, Rpl5, Rpl22l1
